Gene list: CPC009 HEPG2 6H-BRD-K42489623-10.0
Species: Homo sapiens
Database: Enrichr library LINCS L1000 Chem Pert
Set type: genes differentially expressed after treatment with a drug or compound
Resource: https://clue.io/

Up-regulated or higher (61):
- ABAT (4-aminobutyrate aminotransferase)
- ABCA1 (ATP binding cassette subfamily A member 1)
- ACD (ACD shelterin complex subunit and telomerase recruitment factor)
- ALDH9A1 (aldehyde dehydrogenase 9 family member A1)
- ALDOA (aldolase, fructose-bisphosphate A)
- ALDOB (aldolase, fructose-bisphosphate B)
- AMIGO2 (adhesion molecule with Ig like domain 2)
- AMZ2 (archaelysin family metallopeptidase 2)
- ANKRD12 (ankyrin repeat domain 12)
- ASF1A (anti-silencing function 1A histone chaperone)
- B3GALT1 (beta-1,3-galactosyltransferase 1)
- BNC2 (basonuclin zinc finger protein 2)
- CAPZA2 (capping actin protein of muscle Z-line subunit alpha 2)
- CASKIN2 (CASK interacting protein 2)
- CD81 (CD81 molecule)
- CLEC1B (C-type lectin domain family 1 member B)
- CLN3 (CLN3 lysosomal/endosomal transmembrane protein, battenin)
- CPD (carboxypeptidase D)
- DICER1 (dicer 1, ribonuclease III)
- DNAH9 (dynein axonemal heavy chain 9)
- ECD (ecdysoneless cell cycle regulator)
- EP300 (EP300 lysine acetyltransferase)
- ERGIC3 (ERGIC and golgi 3)
- ERLIN1 (ER lipid raft associated 1)
- FBXO21 (F-box protein 21)
- G6PC2 (glucose-6-phosphatase catalytic subunit 2)
- GAS2 (growth arrest specific 2)
- HEBP1 (heme binding protein 1)
- HLF (HLF transcription factor, PAR bZIP family member)
- HLTF (helicase like transcription factor)
- HNF4A (hepatocyte nuclear factor 4 alpha)
- HSP90B1 (heat shock protein 90 beta family member 1)
- HSPH1 (heat shock protein family H (Hsp110) member 1)
- IL16 (interleukin 16)
- INVS (inversin)
- KCND3 (potassium voltage-gated channel subfamily D member 3)
- KIR2DS5 (killer cell immunoglobulin like receptor, two Ig domains and short cytoplasmic tail 5)
- LOC100170939
- LOXL1 (lysyl oxidase like 1)
- MAP2K4 (mitogen-activated protein kinase kinase 4)
- METTL4 (methyltransferase 4, N6-adenosine)
- NFKBIB (NFKB inhibitor beta)
- NOC2L (NOC2 like nucleolar associated transcriptional repressor)
- NR0B1 (nuclear receptor subfamily 0 group B member 1)
- NR0B2 (nuclear receptor subfamily 0 group B member 2)
- NRG1 (neuregulin 1)
- NUDT7 (nudix hydrolase 7)
- PLEKHH3 (pleckstrin homology, MyTH4 and FERM domain containing H3)
- POLD4 (DNA polymerase delta 4, accessory subunit)
- PTK2B (protein tyrosine kinase 2 beta)
- PTPRF (protein tyrosine phosphatase receptor type F)
- RAB27A (RAB27A, member RAS oncogene family)
- RNF34 (ring finger protein 34)
- RPAP1 (RNA polymerase II associated protein 1)
- SIGLEC8 (sialic acid binding Ig like lectin 8)
- SYNGR3 (synaptogyrin 3)
- TANK (TRAF family member associated NFKB activator)
- TRPM3 (transient receptor potential cation channel subfamily M member 3)
- USP14 (ubiquitin specific peptidase 14)
- ZBTB3 (zinc finger and BTB domain containing 3)
- ZWILCH (zwilch kinetochore protein)

Down-regulated or lower (33):
ACOX1, ADAR, AHCYL2, AIPL1, AMOT, APOE, ASS1, ATP2B1, ATXN2L, BABAM2, BBLN, C11orf71, CACNB1, CCL18, CD58, CD7, CDC14A, CUL5, CYP2A7, DDX19A, DGCR6L, ISL1, PIN1, PLSCR1, REEP4,
SOX11, TM4SF1, WNT7A, WSB2, ZNF813, ZSCAN12, ZSCAN16, ZZEF1
